Organism: Rattus norvegicus
Source: Enrichr library DrugMatrix
Set type: genes differentially expressed in rat or human cells and tissues after a compound
Resource: https://ntp.niehs.nih.gov/drugmatrix/

Up-regulated or higher (294):
Mecom, Arf4, Sult1c2a, Ccni, Ptcd3, Efr3a, Selenof, Ctdsp1, Tln1, Rps5, Itm2c, Pbld1, Spp1, Cltc, Gstt3, Mfn2, Hk1, Dsp, Apoe, Sptbn1, Ppfibp1, Lamp1, Mccc1, Pacsin2, Park7,
C17h6orf62-ps1, Fat1, Rpl23, Hmga2, Papss1, Cbx6, Esd, Clcnka, Pcbp1, Kmt5a, Hdac1, Lrp2, Akr1b1, Ergic1, Clcn1, Gabarap, Abhd14a, Pecr, Ubl3, Hspa8, Glyr1, Nat8f3, Amfr, L1cam, Spon1,
Gstm1, Nfib, Kiaa1191, Ankrd46, Camk2n1, Nap1l4, Anp32a, Tgoln2, Ppp2ca, Ppp1r1a, Cops6, Maf, Coa5, Ppp2cb, Psmb7, Src, Wdr13, Slc6a18, Kcna2, Snrpel1, Rere, Tcf4, Ivns1abp, Tspan3, Golga7,
Acaa1b, Tacr1, Snx5, Eef1b2, Rnls, Ube2j2, Upb1, Ndufa3, Aadat, Plec, Adora3, Slc30a9, Rnasek, Chd1l, Cyp4a8, Uqcrh, Mapk8ip1, Rps19, Pacc1, Sf3b2, Ltbp4, Copz1, Epcam, Pon2, Ythdf3,
Tcp1, Selenop, Hddc3, Stard7, Arid2, Rps11, Hao2, Pgap6, Tns1, Cnot8, Rps17, Slc25a10, Nr2f2, Gclm, Hadh, Slco4a1, Mllt6, Tram1, Grn, Galnt11, Psenen, Tmlhe, Shmt2, Sat2, Snx3,
Pttg1ip, Pabir1, Aldh6a1, Mgp, Vdac3, Rpl29, Gars1, Mat2b, Ahcy, Mpp1, Eps8, Bcap31, Pkp4, P4hb, Cryab, Rps8, Pnpla2, C13h1orf115, Ppp1cb, Glyatl2, Csde1, Hmgn1, Rbbp7, Sec31a, LOC685548,
Plbd2, Crat, Cd2bp2, Wsb2, Tfam, Gstp1, Secisbp2l, Ppp1r1b, Hnrnpk, Acss2, G0s2, Hectd1, Dync1i2, Odc1, Marchf6, Perp, Sdcbp, Tmed7, Kdelr1, Dcn, Abcc4, Krt7, Son, Fmo3, Tmem248,
Wls, Snn, Nr0b2, Itgb1, Rps3a, Smpd1, Nnt, Dock8, Snw1, Use1, Pck1, Zfand6, Atp5mf, LOC100125365, Cul3, Gclc, Ctbp1, Churc1, Cops9, Atp5mc3, Nr1d2, Spcs3, Retsat, Vps29, Vegfa,
Tpt1, Nudt4, LOC690109, Nherf1, Slc3a1, Capn1, Echdc2, Cycs, Anp32e, Zc3h15-ps3, Pts, Larp4b, Nupr1, Mrps5, Gtf2h5, Chmp5, Sypl1, Btbd1, Palm2akap2, Bkgd, Baat, Cpt1a, Slc25a30, Rab29, Exosc5,
Tacstd2, Prelid1, Pnp, Cox7b, Ermp1, Hnrnpm, Chst10, Hadhb, Lad1, Rap1gap, Mdh1, Cfl1, Tmed9, Nptxr, RGD1564906, Washc2c, Kctd6, Mgll, Prkar2a, Nedd4, Umod, Smad5, Glul, Nlgn2, Pyroxd2,
Ankrd13c, Akr1a1, Pef1, Rhoa, Gk, Mrpl18, Sdhd, Dynll1, Hand1, Furin, Prodh1, Atp1b1, Hipk1, Ei24, Calm3, Nup214, Ciao2b, Nisch, Eif3h, Acy1, Kmo, Ldhb, Banf1, Agpat1, Rad23b,
Cs, Ldha, Cept1, Myh9, Mal2, Stt3b, Col4a1, Ogt, Cnpy3, Ccnt2, Mag, Ostf1, Arl8b, Thnsl2, Nme2, Sert1, Wbp2, Sostdc1, Ankmy2

Down-regulated or lower (306):
Plekhb2, Ackr3, Txnip, Cnn3, Sccpdh, Rps15, Cltrn, Cox19, Mdh2, Rps6, Rin2, Txn1, Lgalsl, Rraga, Sec11a, Bcas2, Tbc1d10a, Iah1, Vdr, Ehd1, Nit1, Trim35, Cyp2e1, Fmc1, Gfm1,
Tnc, Zfp36, Smco4, Eef2, Cd74, Acsm2, Degs1, Rpsa, Ube2b, Cavin3, Ndrg1, Bzw1, Gatm, Psmc1, Stmp1, Prdx2, Cstb, Calml4, Igfbp3, Popdc2, Cox5a, Ndufaf8, Gucy1b2, Sub1, Adam10,
Cotl1, Pnrc1, Slc22a18, Cyp2c11, Apoo, Taldo1, Grhpr, Clpx, Gadd45a, LOC103690178, Eif5, Sephs1, Dus1l, Grpel1, Ggh, Fxyd2, Pgrmc1, Ier2, Adi1, Papolb, Atp5f1a, UGT1A6, Isoc2b, Apcs, Dram2,
Smim7, Atp6v1a, Samm50, Atp5f1c, Dohh, Atp5pb, Sertad1, Lrpap1, Psmd6, Slc45a3, Phpt1, Cib1, Rab17, Aspa, Psma6, Junb, Suclg1, Fam120a, Etf1, Hspe1, Haao, Tgm2, Jun, Cxcl12, Tagln,
Dio1, Flna, Gsta2, Prph, Xylb, Dao, Purb, Fn3k, Tmem126a, Ccng1, Pllp, Sod1, Ddc, Pnrc2, Canx, Fads1, Ces1e, Ca3, Acsl3, Rpl10, Psat1, Slc22a2, Igfbp5, Acadl, Crym,
Fahd2a, Psmb3, Fbp1, Sumo3, Slc38a3, Psma2, Sdhb, Lamtor2, Dnajc3, Plekha1, Bri3, Ppp1cc, Cyb5a, Glod5, Fth1, Klk1b3, Fam111a, Cwc27, Tpcn1, Commd8, Hnmt, Tsc22d1, Pgk1, Psma1, Nrep,
Pdia3, Trir, Slc16a1, Pcca, Fcgr3a, Msmo1, Fahd1, Zfp36l1, Inmt, Trappc6a, Plau, Slc22a12, Tff3, Echdc1, Parp16, Get4, Ranbp1, Macrod1, Tnfrsf12a, Bdh2, Rbp1, Eif2s2, Ehhadh, Nedd8, Atp5f1d,
Ncbp1, Serp1, Hprt1, Mrps7, Ndufb11, Khk, Ppa1, Slc7a12, Usp3, Tyrobp, Psph, Rarres2, Prodh2, Cryz, Rab5if, Rufy1, Cmbl, Pth2r, Ftcd, Sparc, Zeb1, Alas2, Pklr, Btg2, Rpl39,
Slc22a1, PTHR1, Cisd1, Gal, Polr1h, Tbca, Sae1, Rps20, Acta2, Tfrc, Atp6ap2, Sox18, Slc6a8, Bmal1, Plac8, Tagln2, Ctsl, Clp1, Acaa2, Pmpca, Ndufs7, Spp2, Sod2, Eln, Tmem222,
Stmn1, Dcxr, Slc25a4, Ssr2, Ndufa5, Vdac2, Pxmp4, Ethe1, Ybx3, Uba2, Slco1a1, Rpl12, Anapc11, Lyz2, Psma5, Acadm, Ninj1, RT1-Da, Akr7a3, Hbs1l, Cxcl16, Bsg, Hspa4, Sar1b, Taf11,
Echs1, Usp20, Ip6k1, Ctsh, Snrpb, Slc3a2, Dusp7, H1f0, Abhd17c, Uqcrc2, Cndp1, Gpx3, Ccn2, Ldhd, Cd63, Lamtor1, Mif, Tpm4, Lactb2, Espn, Mrpl28, Atp5mc1, Ces1c, LOC302085, Gc,
Map4k3, Raly, Vps25, Slc7a9, Msrb1, Swi5, Atp6v0b, Comt, Stat3, Lage3, Defb1, Calb1, Osgin1, Anpep, RGD1565157, Nek7, Rpl6, Fos, Slc25a45, Ibsp, Rbm8a, Scnm1, Htra1, Cyb5b, Atp5po,
Tst, Dpp7, Slc66a2, G6pc1, Ccdc12, Tmem14c

Gene list: Hydroquinone-800 mg/kg in CMC-Rat-Kidney-3d
